# C-Kitcre Knock-Ins Effectively Recombine GSE102002 1

Organism: Mus musculus
Source: Enrichr library RNAseq Automatic GEO Signatures Mouse
Set type: genes differentially expressed between conditions of a GEO RNA-seq study

Up-regulated or higher (250):
E2f6, Gtpbp4, Rrp12, Dnajc2, B3galnt2, Xrcc6, Degs1, Ly6a, Mrpl38, Aif1l, Smpdl3b, Zc3h8, Nherf1, Cavin2, Nudcd1, Bid, Serbp1, Rbm27, Mphosph10, Fgf7, Btaf1, Polr3f, Ppip5k2, Cbx5, Ndufs1,
Nat10, Gm8011, Zfp1004, Srsf10, Aup1, Dld, Mgat3, Pgam5, H2-M3, Coq4, Slc61a1, Hars2, Wdr74, Kansl2, Fkbp4, Abcb6, Cyp51, Raf1, Rpf2, Bccip, Nmd3, Eif6, Crip2, Nol8, Slitrk5,
Nop58, GM28285, Parl, Eif2s2, Gm8220, Gm9671, Scara5, Ints13, Esf1, Ska1, Thoc1, Bcl2, Atad3a, Smim10l1, Mrps7, Cnbp, Tgm2, Naip2, Vps13a, Sardh, Mak16, Orai2, Ide, Arfgap2, Ncbp1,
Wdr33, Gm5799, Msln, Ddx27, Pitrm1, Pnn, Wdr43, Got1, Phf5a, Hhip, Nip7, Gcat, Styk1, Usp39, Ica1, Cebpz, Ppp1r11, Lsg1, Umps, Chrnb1, Gm26992, Ube2f, Avpi1, Pggt1b, Mybbp1a,
Rcl1, Ptk2, Jag1, Tnfrsf12a, Noc4l, Etf1, Gm6526, Cdk6, Imp4, 9130401M01Rik, Aqr, Alkbh3, Flvcr1, Tmem209, Rbm28, Naa12, Cdk18, Prelid3b, Med22, Mrps5, Mrps17, Gm8122, Uqcc1, Arl14ep, Brix1,
Iws1, Nop14, Sgms1, Itpa, Cacnb2, Znf41-ps, Met, Wdr36, Mrps18b, Timm10, Trmt6, Mthfd1, Clip1, Cacybp, Plpp1, Dcaf13, Dio1, Slc25a24, Macc1, Hars1, Rrp15, Pon2, Gjb3, Eif3j2, Nol4l,
Ttyh2, Phgdh, Arhgef5, Tomm5, Mbnl1, Gm15097, Sema3e, Nphp1, Pax3, Dhrs9, Gm15128, Adh7, Noc3l, Spring1, Htatip2, Rprd1a, Gm5930, Rpl3, Chd1l, Pum3, Trib3, Pomt2, Pcyt2, Mars2, Gm28438,
Qtrt2, U2af1, Bend5, Nifk, Ccdc137, Trnt1, Fastkd2, Smn1, Eif1ad, Iscu, H2-D1, Abcc4, Tbrg4, Tnxb, Ttc17, Psmc5, Atic, Ccdc88c, Ehd4, Eif1a, Prps1l3, Dnajb11, Tiam2, Nhp2, E2f2,
Igfbp4, Chac1, Mfap1a, Wnt10a, Txn2, Vps50, Adsl, Washc5, Cdk2ap1, Eya1, Eps8l2, Mia2, Rnf24, Ddrgk1, Xrn2, Pigm, Immt, Stac, Ddx18, Padi1, Ppm1g, Strap, 2410002F23Rik, Syngr2, Xlr3b,
Card10, Dusp18, Atf6, Ppat, Nxf3, Ampd2, Pdrg1, Dnlz, Synj2, Dtymk, Gm2951, Ece2, Slc12a2, H4c14, Itgb7, Fitm2, 1700049E17Rik1, Ank, Gm7247, Crls1, Ttll12, Gm7763, Dut, Aim2, Nol12

Down-regulated or lower (249):
Cdh11, Ephb2, Evi5l, Cotl1, Abca1, Abcb10, Mrc2, Lrp5, Numbl, Itpk1, Wdr59, Fut9, Spats2l, Mt2, Sumo3, Casp12, Dpyd, Islr, Crabp1, Acot1, Gria3, Colec12, Magt1, Dpep1, Gm3696,
Samd5, Rnase4, 1500009L16Rik, Tmem45a, Crlf1, Foxred2, Insr, Ch25h, Tmeff1, 2610008E11Rik, Plekha2, Irx1, Rasl11a, Lrp3, Prdx4, Kmt2e, Tcf25, Spcs3, Crhr1, Gm15280, Tmem47, Prkab2, Prrx1, Tenm3, Larp6,
Elovl4, Nsg1, Man2a1, Ing1, Grem1, Fermt2, Fbn2, Tsnax, Gnai1, Chn1, Amigo2, Vegfa, Cxcl12, Alx1, Peg3, Cbr3, Hand2, Tacc1, Slc9d1, Nfkbid, Srgap1, Caprin2, B4galt4, Atp7a, Xdh,
Ttc9, Phyh, Rtn4rl1, Sult4a1, Khdrbs3, Gab2, Ppp1r9a, Pcm1, Slc6a15, Celf2, Pfn2, Aff3, Prickle2, Hoxd8, Morc4, Myo1b, Efhc1, Hecw2, Crip1, Klhl13, Appl2, Gucy1a2, Cyp7b1, Lonrf3, Bicc1,
Sorcs1, Bend4, Slit2, Steap4, Btbd1, Kctd16, Syt17, Hdgfl3, Mpp2, Lgi2, Stc1, Dzip1, Lama4, Bhlhe22, Bnc2, GM20388, Eid2, Igsf3, Brinp1, Clca3a1, Rims2, Adamts9, Nfatc4, Gm5995, Gys1,
Trim25, Gria1, Ago4, Cul7, Rtl5, Gtf2e2, Ror1, Rora, Egln1, Kcnc2, Wnt2, Hdx, Cfap20dc, Kif21b, Arnt2, Micu2, Mark1, Rpl3-ps1, Tnik, Dcn, Ccbe1, Pou6f1, Ndrg4, Eif4e3, Tro, Trp53i11,
Zfp521, Hdac9, Col1a2, Fstl1, Hoxa13, Osbpl6, Gm3512, Plod1, Tll1, Ebf2, Serpine2, Dennd2c, Fez1, Cercam, Or7a41, Arl6ip1, Gm5345, Jarid2, Galm, BC034090, H1f1, Gm19680, Tbx3, Csmd1, Slco5a1,
Il27ra, Il6, Dock7, Tmc7, Kit, Thy1, Def8, Lrp4, Grb10, Birc3, Gm12654, Ptk7, Prr16, Peg10, Ppp1r3b, Kcnt2, Snx25, Gap43, B3galnt1, Robo1, Ankrd44, Gas2l3, Gas1, Thra, Arid5b,
Ank3, Reck, S1pr1, Mmp2, Pi15, Egfr, Pde3a, Zfp9, Slc2a3, Cnot7, AC152063.15, Tiam1, Dpysl2, Rab6b, Fzd3, C1qtnf12, Prrg1, B3gnt5, Gata6, Egr1, Lrrc32, Aplp1, Il1rl2, B4galnt1, Rab15,
Uhrf2, Kctd12, Ell, Clic5, Kdm4b, Prkacb, Serpini1, Lsp1, Lum, Jak3, Erich2, Gm7361, Nup133, Tshz3, Rnf130, Sdk1, Dkk3, Smtnl2, Tubb3, Ckap2, Slc7a2, Pcdhga5, Col15a1

Study: GSE102002
